# CPC017 MCF7 6H-cycloheximide-10.0

Organism: Homo sapiens
Source: Enrichr library LINCS L1000 Chem Pert
Set type: genes differentially expressed after treatment with a drug or compound
Resource: https://clue.io/

Up-regulated or higher (101):
BAG4, NOX4, BTN2A2, ANXA11, ECH1, RASL12, KRT5, CDC40, JPT2, AMDHD2, XPNPEP1, COL2A1, IL16, ELAC2, HNF4A, NUDT7, BCL7C, GPR22, ADCYAP1, AQP1, POLR1C, ASF1B, TFEB, FGF5, AKR1B1,
KLHDC8A, C14orf93, PGM1, HEMK1, DHRS7, AASS, NIPSNAP1, TLCD3A, SZRD1, ZXDB, PLEKHH3, HOMER2, XBP1, FMO2, ODR4, FGF6, PWP1, GTF2E2, TAF1A, ARID5B, CTTN, EI24, DCUN1D4, DHX40, EIF4E,
PPP2R5B, CEP104, CACNA1I, BAP1, COPZ2, IL13RA1, INKA2, CDC20, PGM5, IQGAP1, EXOG, DYRK2, WASHC4, C6orf62, CTRL, PEX1, SPAG7, DDX17, CCL18, MAP2K5, AKR7A2, CXCR5, THEMIS2, RAD50, CACNG4,
SYK, CSGALNACT2, PPIL2, ANKRD10, CALM1, FAM174C, P4HA2, COLQ, ZWINT, LAP3, PDE4DIP, FOXF1, CCND2, NCK2, CALU, H2BC4, HNRNPH2, OXSR1, ANK1, PNP, NABP1, PTPRF, CHD8, C1orf116, ATP2B1,
ATP5F1D

Down-regulated or lower (87):
- AAGAB (alpha and gamma adaptin binding protein)
- ABHD6 (abhydrolase domain containing 6, acylglycerol lipase)
- ADD3 (adducin 3)
- AGK (acylglycerol kinase)
- AMH (anti-Mullerian hormone)
- ANGEL2 (angel homolog 2)
- ARHGAP19 (Rho GTPase activating protein 19)
- ARHGAP22 (Rho GTPase activating protein 22)
- ARL1 (ARF like GTPase 1)
- ATP2A3 (ATPase sarcoplasmic/endoplasmic reticulum Ca2+ transporting 3)
- ATP2C1 (ATPase secretory pathway Ca2+ transporting 1)
- ATXN7L1 (ataxin 7 like 1)
- BCR (BCR activator of RhoGEF and GTPase)
- BRD3OS (BRD3 opposite strand)
- CADM4 (cell adhesion molecule 4)
- CASP3 (caspase 3)
- CD46 (CD46 molecule)
- CDHR1 (cadherin related family member 1)
- CDK1 (cyclin dependent kinase 1)
- CENPC (centromere protein C)
- CES2 (carboxylesterase 2)
- CHD3 (chromodomain helicase DNA binding protein 3)
- CHM (CHM Rab escort protein)
- CLEC16A (C-type lectin domain containing 16A)
- CLTA (clathrin light chain A)
- CMAS (cytidine monophosphate N-acetylneuraminic acid synthetase)
- COL19A1 (collagen type XIX alpha 1 chain)
- CPNE6 (copine 6)
- CPOX (coproporphyrinogen oxidase)
- CTSD (cathepsin D)
- CXCR1 (C-X-C motif chemokine receptor 1)
- DCAF16 (DDB1 and CUL4 associated factor 16)
- DCAF6 (DDB1 and CUL4 associated factor 6)
- DDX56 (DEAD-box helicase 56)
- DIAPH1 (diaphanous related formin 1)
- DNAJC1 (DnaJ heat shock protein family (Hsp40) member C1)
- DNM2 (dynamin 2)
- DOCK6 (dedicator of cytokinesis 6)
- DSP (desmoplakin)
- ELK4 (ETS transcription factor ELK4)
- EML3 (EMAP like 3)
- FBXO11 (F-box protein 11)
- FOXO4 (forkhead box O4)
- GABRP (gamma-aminobutyric acid type A receptor subunit pi)
- GINS3 (GINS complex subunit 3)
- GPR88 (G protein-coupled receptor 88)
- H2BC8 (H2B clustered histone 8)
- HDLBP (high density lipoprotein binding protein)
- HECA (HECA ribonucleoprotein granule regulator)
- HFE (homeostatic iron regulator)
- HLF (HLF transcription factor, PAR bZIP family member)
- HOXD10 (homeobox D10)
- HSD17B10 (hydroxysteroid 17-beta dehydrogenase 10)
- HSD17B12 (hydroxysteroid 17-beta dehydrogenase 12)
- HSPH1 (heat shock protein family H (Hsp110) member 1)
- IKBKE (inhibitor of nuclear factor kappa B kinase subunit epsilon)
- IL6ST (interleukin 6 cytokine family signal transducer)
- INF2 (inverted formin 2)
- ING1 (inhibitor of growth family member 1)
- IQGAP1 (IQ motif containing GTPase activating protein 1)
- KIF18B (kinesin family member 18B)
- KLK8 (kallikrein related peptidase 8)
- KPNA6 (karyopherin subunit alpha 6)
- ME2 (malic enzyme 2)
- MNAT1 (MNAT1 component of CDK activating kinase)
- NCAPD2 (non-SMC condensin I complex subunit D2)
- NOTCH1 (notch receptor 1)
- NR3C1 (nuclear receptor subfamily 3 group C member 1)
- NT5DC2 (5'-nucleotidase domain containing 2)
- PAK6 (p21 (RAC1) activated kinase 6)
- PHGDH (phosphoglycerate dehydrogenase)
- PLPP1 (phospholipid phosphatase 1)
- PNLIPRP1 (pancreatic lipase related protein 1)
- PTPRJ (protein tyrosine phosphatase receptor type J)
- QTRT2 (queuine tRNA-ribosyltransferase accessory subunit 2)
- RFC2 (replication factor C subunit 2)
- TMEM258 (transmembrane protein 258)
- ULK2 (unc-51 like autophagy activating kinase 2)
- ZNF783 (zinc finger protein 783)
- ZNF787 (zinc finger protein 787)
- ZNF79 (zinc finger protein 79)
- ZNHIT2 (zinc finger HIT-type containing 2)
- ZNHIT3 (zinc finger HIT-type containing 3)
- ZNHIT6 (zinc finger HIT-type containing 6)
- ZPBP (zona pellucida binding protein)
- ZSCAN12 (zinc finger and SCAN domain containing 12)
- ZYX (zyxin)
